CPC013 PC3 6H-s-8599-10.0
Homo sapiens, Enrichr library LINCS L1000 Chem Pert

Set type: genes differentially expressed after treatment with a drug or compound
Resource: https://clue.io/

Up-regulated or higher (53):
- GTSE1 (G2 and S-phase expressed 1)
- DNAJC6 (DnaJ heat shock protein family (Hsp40) member C6)
- SMYD3 (SET and MYND domain containing 3)
- TANC2 (tetratricopeptide repeat, ankyrin repeat and coiled-coil containing 2)
- ERLIN1 (ER lipid raft associated 1)
- HOMER2 (homer scaffold protein 2)
- COL8A2 (collagen type VIII alpha 2 chain)
- HMGA2 (high mobility group AT-hook 2)
- BCL10 (BCL10 immune signaling adaptor)
- C2CD5 (C2 calcium dependent domain containing 5)
- UBQLN2 (ubiquilin 2)
- CEP76 (centrosomal protein 76)
- CDHR1 (cadherin related family member 1)
- NR3C1 (nuclear receptor subfamily 3 group C member 1)
- CAPN10 (calpain 10)
- CPA4 (carboxypeptidase A4)
- GRID2 (glutamate ionotropic receptor delta type subunit 2)
- DCAF11 (DDB1 and CUL4 associated factor 11)
- CDC14A (cell division cycle 14A)
- CBLL1 (Cbl proto-oncogene like 1)
- HMOX1 (heme oxygenase 1)
- JUN (Jun proto-oncogene, AP-1 transcription factor subunit)
- CDH3 (cadherin 3)
- PPCDC (phosphopantothenoylcysteine decarboxylase)
- HDC (histidine decarboxylase)
- MAIP1 (matrix AAA peptidase interacting protein 1)
- ABCD3 (ATP binding cassette subfamily D member 3)
- PHKB (phosphorylase kinase regulatory subunit beta)
- DYNC2LI1 (dynein cytoplasmic 2 light intermediate chain 1)
- KCND3 (potassium voltage-gated channel subfamily D member 3)
- ATP2A3 (ATPase sarcoplasmic/endoplasmic reticulum Ca2+ transporting 3)
- ATP5PF (ATP synthase peripheral stalk subunit F6)
- SYK (spleen associated tyrosine kinase)
- RAP1GAP (RAP1 GTPase activating protein)
- HACL2 (2-hydroxyacyl-CoA lyase 2)
- ADH5 (alcohol dehydrogenase 5 (class III), chi polypeptide)
- ATXN10 (ataxin 10)
- PSMB5 (proteasome 20S subunit beta 5)
- CCDC106 (coiled-coil domain containing 106)
- ANP32A (acidic nuclear phosphoprotein 32 family member A)
- BCKDK (branched chain keto acid dehydrogenase kinase)
- ZNF768 (zinc finger protein 768)
- ATP1B1 (ATPase Na+/K+ transporting subunit beta 1)
- DNASE1L2 (deoxyribonuclease 1 like 2)
- ARID5B (AT-rich interaction domain 5B)
- ASRGL1 (asparaginase and isoaspartyl peptidase 1)
- DCAF10 (DDB1 and CUL4 associated factor 10)
- APOE (apolipoprotein E)
- EMC7 (ER membrane protein complex subunit 7)
- SNCA (synuclein alpha)
- GNS (glucosamine (N-acetyl)-6-sulfatase)
- ATP11A (ATPase phospholipid transporting 11A)
- XPNPEP2 (X-prolyl aminopeptidase 2)

Down-regulated or lower (15):
DNAH3, ARID1A, ARL3, CLINT1, BHLHE40, ACSBG1, BABAM2, ZXDB, ZXDC, CD8B, AMDHD2, AMACR, ESRRA, DENR, PHGDH
